# Kat6b (DataSet_11_271)

Organism: Mus musculus
Source: KnockTF
Method: differential expression after knockdown or knockout of a transcription factor or cofactor; direction is not given

Most changed genes, in the source's order (500):
Ngp, Tlr12, Kcp, Sox8, Lpar1, Hebp2, Adamtsl3, Upp2, Klhl30, Hcrt, Kel, Gm12191, Gm10714, Trpv3, Jph4, Synpo2l, Zfp423, C330013E15Rik, Clec7a, BB557941, Tagln3, Il1a, Rasl12, Sgk2, 1810062G17Rik,
Cers3, Ccdc146, Ptgds, Idi2, Pld4, Hoxb3, Efna2, Cyp27b1, Cd7, Cxcl3, Cyb5r2, Tnfrsf9, Cd36, Enpep, Gm15471, Oit3, Flrt1, Dlx4, Hoxc4, Nes, Il20ra, Rnf32, Arhgap44, Ptger2, Kcnj9,
Mgl2, Trpm3, Gm19345, Abcg4, Tifab, Myrf, Fam237b, Pou5f1, Vil1, Rasd1, Gypa, Cdh22, Fbxw20, Krt77, Gramd2a, Cdr2l, Cct6b, Dmc1, Hspa12a, Tekt5, Spata21, Cpt1b, Ppargc1a, Tpmt, Cacna1b,
S100b, Tfap2e, Rarres1, Pramel3a, Slc1a2, Arl13a, Efhd1, Tceal3, Dlgap1, Prph2, Zfhx4, Ccr9, Dyrk4, Slc2a6, Foxa2, Pde3a, She, Mpeg1, Zkscan4, Usp13, Gpr174, 2610206C17Rik, AV039307, Gm5134, Mreg,
Tead1, Prr18, Plg, Clec4g, Meis3, Pik3r6, Sack1b, Igf1, Trib2, Hspb9, Rps6kl1, Dema1, Ctsk, Coxfa4l3, Rhov, Pla2g3, Prr7, Hspb2, Tubb2b, Tssk2, Bricd5, Hepacam, C1qtnf3, Kcnc3, Gpbar1,
Art5, Vmn2r-ps54, 4930483K19Rik, Ugt1a2, Maneal, Fam149a, Epn2, Lcn12, Fbxl21, Fxyd7, Aox4, Prickle2, 4930563E22Rik, Tspyl5, Syn2, Ankrd53, Nmbr, Kif26a, Popdc2, Lox, Cyp26a1, Tgm4, Nphs2, Cubn, Plekhh3,
Adamtsl2, Tm6sf2, Ankrd35, Slc35f1, Ttc9, Ankrd34a, 1700019A02Rik, Gm10814, Dnajb3, Apoa1, Lrrc25, Pth1r, Trpa1, 1700056E22Rik, Chsy3, Isl1, Tgm5, Dbil5, Vwc2, Rprm, Gdf9, Vip, Plcd3, Acr, Loxl4,
Myo5b, F3, Rhd, Lrrc23, Il10ra, Camp, Osbpl10, Dusp15, Tmem121, Ubqlnl, 4931429L15Rik, Ces5a, Top6bl, Pramel3d, Gm8580, 2810029C07Rik, Entpd2, Enkur, Fbxo41, Gm6981, Coro6, Slc17a7, Slc46a2, 1700088E04Rik, Vgf,
Mir9-2hg, Vsnl1, Etv1, Lrp1, Olfm2, Rtn4rl1, Dcaf12l2, Wipf3, Gm10825, Spire2, Nkd2, Evpl, Elavl2, Wnt2, Il13ra1, Rem2, Lama3, Cst6, Plce1, Myo1a, Crisp3, Gsta3, 4930562F07Rik, Angpt4, Lag3,
Ptpn5, Tex29, Sh3rf3, Npb, Gpr158, Ltb4r1, Ncald, Tcp10b, Chst3, Rnase12, Gm13483, 4930502E09Rik, Ccdc152, 2010016I18Rik, Ppp2r3d, 9330111N05Rik, Gm16894, Plekhg1, Osgin1, Cyp27a1, Gm3696, Slc52a3, Pacsin3, Rapgefl1, Arpp21,
Slc46a1, Abat, Acvr2b, Best3, Cobl, Itgb5, Ddr2, Pdgfrl, Glis1, Iqch, Rab39a, Hap1, Tmem45a, Sema4g, Rtn2, Siglecg, Col4a5, Bcl2l15, Frem1, Abcc3, Spata25, 2610203C22Rik, 4933416M07Rik, Acacb, Aldh3a1,
Tyrobp, Ccl3, Tex22, Amotl1, Alox15, Ptprr, Stc2, Efemp1, Fam3b, Prss30, Apom, Kcnip2, Phkg1, Patl2, Bmp2, Phactr3, Chmp4c, Pitx2, Lrriq3, Orm3, P2rx2, Sds, Ssmem1, Tceal6, Ido1,
Ccl17, Cdh15, Clmp, Loxl1, Ooep, Rasl10a, Gpc1, Cdc50b, Arx, Ccl2, Slc18a1, C1qtnf4, Spem1, Mfap4, Rasef, Slc15a5, Igfals, Irs3, Samd3, Gpr141, 9430021M05Rik, Nhs, Sycp2, Snora74a, Apol7b,
Sod3, Sack1c, Dnm3os, Dpy19l2, 1700042O10Rik, 9330162012Rik, Nctc1, Emx2os, A730090N16Rik, Brdt, Cds1, Begain, Lama4, Pira2, Enpp6, 4933427E11Rik, 4932414N04Rik, 1700125H03Rik, Zdhhc23, Muc1, Inca1, Gm16523, Gfpt2, Ccdc121, BC051019,
Nek5, C130046K22Rik, E030044B06Rik, Arhgef25, Mapk13, Gbp9, Fam161a, Ldlrad4, Slc16a11, Fstl3, Fkbp10, Spib, Slc6a3, Glp1r, Rsph1, Cabp4, Zbp1, Col11a1, Sfrp2, Adam5, Dhrs7c, Egr3, Slc41a2, BC006965, C1ql1,
1700067K01Rik, D930020B18Rik, Ranbp3l, Pcdhb22, Siglec15, Tenm4, Zfa-ps, Il6, Atp1a3, Gm10390, 4732491K20Rik, Sncaip, Sdk1, Nyap1, Zfp658, Zfp1005, Olfml3, Clhc1, Bend6, Bcar3, Celsr3, Pmel, Pacsin1, Clip4, Zfp618,
Dab2, Cp, Nccrp1, Tnni2, Cimip3, Cryab, Sez6, Col1a1, Edar, 9330159F19Rik, Abca13, Hspb7, Zmynd10, Dazl, Rhbdl3, Osbp2, Lrrc9, Sema3g, Nr1i2, Gldc, Igfbp5, Epha4, Pigr, Adcy10, Mrc1,
Pax8, P2rx3, Syt13, Edn3, Ptx3, Spaca1, Spink4, Cyp4b1, Arhgef16, Afm, 4930519G04Rik, Clec5a, Slc6a12, Pzp2, Rs1, Vstm5, Atp2c2, Hsd17b13, AI182371, Nodal, Pacrg, Phyhipl, Plekhg6, Dse, Catsperd,
Entpd3, Cilp, Rgsl1, Efcab9, Csrnp3, Prss22, BC049762, Gsg1l, 1110032F04Rik, Tshz2, Txndc2, Orm2, Glrp1, Cadm2, Gm13288, Speer4a1, Tldc2, Thbd, Serpinb1c, Gzmc, Prrt4, 5830418P13Rik, 1810019D21Rik, BC147527, Gm16677,
9530036O11Rik, 5730403I07Rik, Gm11110, Ppp1r3f, Cd200, Arrdc4, AA986860, Lcat, Actl10, Syt9, Cpa3, Tbx6, Lmcd1, Sptbn4, Bmal2, Hmox1, Dtna, Htr7, Pde6b, Gnb3, Trpc5, Pramel3e, Cped1, 9830107B12Rik, Unc45b
